# Benoxaprofen-20 mg/kg in CMC-Rat-Liver-3d

Organism: Rattus norvegicus
Source: Enrichr library DrugMatrix
Set type: genes differentially expressed in rat or human cells and tissues after a compound
Resource: https://ntp.niehs.nih.gov/drugmatrix/

Up-regulated or higher (326):
Abcc2, Abcd3, Abhd14b, Acaa1b, Acaa2, Acadl, Acadm, Acads, Acadvl, Acat1, Acox1, Acox2, Acsl1, Acsl4, Acsm2, Actr10, Adh1c, Adi1, Adprs, Adrm1, Adtrp, Auh, Ahcy, Aig1, Ak3,
Akr1d1, Akt2, Alb, Aldh3a2, Amacr, Apoc1, Apoe, Arf5, Tat, Atp5f1d, Atp5mc2, Atp5mc3, Atp5pb, Atp5po, Atp6v1c1, Atrn, Baat, Babam2, Banf1, Bcas2, Bola1, Bsg, Btbd1, Bzw1, C18h18orf32,
C1qbp, C1qc, Ca3, Ca5a, Canx, Cavin3, Cd36, Cd74, Cdc42, Cdh17, Cdip1, Cdo1, Cebpa, Cela1, Cept1, Cib2, Cisd1, Cldn3, Clpx, Cmbl, Cmpk1, Cnpy3, Coa5, Copg1, Cox14,
Cox18, Cox5a, Cpne3, Cpt1a, Cpt2, Crat, Crot, Csad, Csde1, Cstb, Ctdsp1, Ctsd, Ctss, Cul3, Cyb5a, Cyp1a1, Cyp1a2, Cyp2c22, Cyp2c6, Ddc, Decr1, Dlat, Dmgdh, Dnpep, Dpys,
Dram2, Ebpl, Echs1, Eef2, Ehhadh, Ei24, Eif4ebp1, Enpp2, Epcam, Ephx1, Ephx2, Ethe1, Exosc5, Fabp1, Fabp7, Fads1, Fads2, Fbxo9, Fcgrt, Fech, Fkbp1a, Fth1, Furin, G0s2, G3bp2,
Gamt, Gc, Gckr, Gjb1, Gk, Glod5, Golga7, Got2, Gpat4, Grpel1, Gsta2, Gstm1, Guk1, Hacl1, Hadh, Hadhb, Hal, Hao2, Hmga2, Hmgcs1, Hmgn1, Hoga1, Hsd17b2, Hsd17b6, Hsd3b7,
Hspe1, Immt, Inhbe, Itih3, Pnp, Kynu, Lamtor2, Ldha, Ldhal1, Litaf, LOC120101643, LOC120102456, Lrp1, Ltap1, Lyplal1, Macrod1, Maf1, Mal2, Marchf6, Me1, Mgat1, Mgat3, Mlycd, Mmp2, Mpp1,
Mrpl14, Mrpl15, Mrpl16, Mrpl17, Mrpl30, Mrpl43, Mrpl53, Mrps16, Mrps23, Mrps35, Mrps7, Mtarc2, Mtch2, Mterf4, Napa, Ndufa3, Ndufa5, Ndufaf8, Ndufb11, Ndufs7, Nedd8, Nipsnap1, Nipsnap3a, Nlgn2, Nptxr,
Nudt21, Nudt7, Orm1, P4hb, Parl, Pbld1, Pcbp1, Pdk2, Pdk4, Pecr, Pex11a, Pex14, Pfdn1, Pgam1, Pgap6, Pgrmc1, Pgrmc2, Phb2, Pigr, Pkdcc, Plac8, Plbd2, Plekhb1, Plekhb2, Pmpca,
Pnpla2, Ppm1a, Ppp1ca, Ppp1r3c, Ppp2r1b, Prdx1, Psma1, Psma5, Psma6, Psmb2, Psmb3, Psmb7, Psmc1, Psmc2, Psmc5, Psmd11, Psmd2, Psmd3, Psmd4, Psmd9, Psme1, Ptpa, Pttg1ip, Pxmp2, Pxmp4,
Pyroxd2, Rab11b, Rab5if, Rexo2, RGD1309362, RGD1561181, RGD1564906, RGD1565889, Rnf10, Rnf181, Rnf5, Rpl10, Rps10, Rps11, Rpsa, RT1-Da, Rtl8a, S100a16, Sccpdh, Scn4a, Sds, Sec11a, Sec22b, Selenbp1, Selenop,
Sephs2, Sgta, Shmt2, Slc16a1, Slc25a20, Slc25a3, Slc25a30, Slc27a2, Slc6a13, Smim14, Snx3, Socs2, Sod1, Srm, Ssr2, Stard7, Steap3, Stmp1, Suclg1, Sult1e1, Tacr1, Tbce, Tcea3, Tfam, Timm13,
Timm23, Tm4sf4, Tmbim6, Tmem14c, Tmem205, Tmem53, Tpp1, Tpt1, Trap1, Trim28, Ttc1, Tuba1b, Tubb4b, Txn1, Ube2z, Ubqln1, UGT1A6, Uqcrc2, Urah, Usp5, Vdac2, Vnn1, Vps51, Wbp2, Wdr83os,
Zfp598

Down-regulated or lower (274):
Aadat, Abcb11, Abcc6, Acly, Acss2, Acy1, Akap4, Akr1a1, Alcam, Aldh6a1, Amfr, Ang, Ankrd13c, Aox1, Apoa1, Apoa2, Apoa5, Araf, As3mt, Asgr1, Asgr2, Atp2b1, Atp5f1a, Atp5f1c, Atp5mf,
Atp6v1f, Avpr1a, Azgp1, Bach1, Bri3, C1s, C2, C3, C4bpb, C5l1, C9, Carhsp1, Ccdc126, Ccl22, Ccl6, Cd14, Cd302, Cdc50a, Cdh1, CES5, Cfi, Chmp5, Clec4f, Clta, Cmtr1,
Cnn3, Comt, Cops9, Copz1, Cox7b, Cp, Cpb2, Creg1, Cth, Ctsc, Cxcl12, Cycs, Cyp2a2, Cyp2f4, Cyp3a18, Cyp3a23-3a1, Cyp3a9, Cyp4f6, Cyp51, Cyp7a1, Dab2ip, Dcxr, Ddx50, Depp1, Dgat2,
Diaph1, Dio1, Dnajc3, Dstn, Ebp, Echdc1, Ehd1, Eif3h, Enpep, Enpp3, Ergic1, F10, Faap24, Fasn, Fetub, Fgb, Ftcd, G6pc1, Gbe1, Gcgr, Gclc, Glul, Gnmt, Gnpnat1, Grhpr,
Gsta3, Gstt3, Gucy1b2, Havcr1, Hmgb1, Hnrnpk, Hnrnpm, Hp, Hrg, HSD3B, Hspa5, Hspa8, Ibsp, Icam1, Idi1, Inpp5d, Insig2, Irf2bpl, Isca2, Itih4, Kank1, Katnbl1, Kcna2, Kdelr1, Kdelr2,
Khk, Klkb1, Kmt2b, Lcat, Lipc, Lmbrd1, Lypla1, Lyve1, Map2k5, Mbl1, Mgat4b, Mgst1, Mogs, Mpc1, Mrfap1, Msmo1, Msrb1, Mst1, Mtus1, Mvd, Mvk, Mxd4, Ndufb8, Ndufs2, Nit1,
Nit2, Nme2, Nomo1, Nop10, Notch2, Npc2, Nrbp2, Nrep, Nsdhl, Oaf, Oas1k, Os9, Osgin1, Pabir1, Pah, Papss2, Pck1, Pdia3, Pemt, Pex13, Pitpnb, Pkig, Pklr, Pmvk, Pon1,
Popdc2, Ppa1, Prkd3, Prodh1, Prodh2, Prph, Psmd6, Pts, Ran, Rarres2, Rbis, Rbp1, Reln, RGD1565157, Rida, Rnase4, Rnf19a, Rpl12, Rpl23, Rpl29, Rpl32, Rpl35a, Rpl39, Rpl6, Rps15,
Rps17, Rps20, Rps3a, Rps6, Rps8, Samm50, Sc5d, Scp2, Sdc2, Sdf2l1, Serpina10, Serpina11, Serpina3c, Serpina3m, Serpina3n, Serpind1, Serping1, Sert1, Slc22a7, Slc37a4, Slco2b1, Slpi, Smad5, Smpdl3a, Son,
Sorbs1, Sparc, Spcs3, Spp2, Sptbn1, Src, Srd5a1, Srrm2, Srsf5, St3gal6, Stac3, Stt3b, Sult1a1, SULT1C1, Sult2a1, Swi5, Sypl1, Syvn1, Tfrc, Tgoln2, Tm9sf2, Tmed7, Tmed9, Tmem150a, Tmem176a,
Tmem97, Tpcn1, Trak1, Trir, Trpm7, Tsc22d1, Tsku, Tst, Ttc13, Ttn, Ufsp2, Ugp2, Ugt2b15, Upb1, Uqcrh, Vegfa, Vkorc1, Vtn, Wbp1l, Xpo7, Ybx3, Yipf1, Zfp36l1, Zfx
